Organism: Homo sapiens
Source: Harmonizome dataset Tahoe Therapeutics Tahoe 100M Perturbation Atlas
Set type: drug perturbation
Association: gene-drug perturbation associations by differential expression of gene following drug perturbation
Measurement: gene expression by RNA-seq

Increased expression (100):
- COL11A1 (collagen type XI alpha 1 chain)
- HSP90AB1 (heat shock protein 90 alpha family class B member 1)
- HNRNPA2B1 (heterogeneous nuclear ribonucleoprotein A2/B1)
- TOP2A (DNA topoisomerase II alpha)
- CENPF (centromere protein F)
- DST (dystonin)
- ITGAV (integrin subunit alpha V)
- SEMA3C (semaphorin 3C)
- PABPC1 (poly(A) binding protein cytoplasmic 1)
- HNRNPU (heterogeneous nuclear ribonucleoprotein U)
- POTEF (POTE ankyrin domain family member F)
- TENM3 (teneurin transmembrane protein 3)
- PFN1 (profilin 1)
- SEMA3A (semaphorin 3A)
- MKI67 (marker of proliferation Ki-67)
- TRPS1 (transcriptional repressor GATA binding 1)
- HDAC9 (histone deacetylase 9)
- HMGA2 (high mobility group AT-hook 2)
- NPM1 (nucleophosmin 1)
- EEF1A1 (eukaryotic translation elongation factor 1 alpha 1)
- ARL6IP1 (ARL6 interacting reticulophagy regulator 1)
- HSPD1 (heat shock protein family D (Hsp60) member 1)
- HNRNPA1 (heterogeneous nuclear ribonucleoprotein A1)
- PSME4 (proteasome activator subunit 4)
- PRKDC (protein kinase, DNA-activated, catalytic subunit)
- FNDC3B (fibronectin type III domain containing 3B)
- HSP90AA1 (heat shock protein 90 alpha family class A member 1)
- MATR3 (matrin 3)
- STAG2 (STAG2 cohesin complex component)
- PCBP2 (poly(rC) binding protein 2)
- FER (FER tyrosine kinase)
- EIF4G2 (eukaryotic translation initiation factor 4 gamma 2)
- TMSB4X (thymosin beta 4 X-linked)
- NTM (neurotrimin)
- ANK2 (ankyrin 2)
- NUCKS1 (nuclear casein kinase and cyclin dependent kinase substrate 1)
- EEF2 (eukaryotic translation elongation factor 2)
- PPP1R12A (protein phosphatase 1 regulatory subunit 12A)
- PDGFC (platelet derived growth factor C)
- ZFR (zinc finger RNA binding protein)
- HS3ST5 (heparan sulfate-glucosamine 3-sulfotransferase 5)
- DDX56 (DEAD-box helicase 56)
- SFPQ (splicing factor proline and glutamine rich)
- TPX2 (TPX2 microtubule nucleation factor)
- PEG10 (paternally expressed 10)
- ARID1B (AT-rich interaction domain 1B)
- NUSAP1 (nucleolar and spindle associated protein 1)
- KIF4A (kinesin family member 4A)
- CANX (calnexin)
- YBX1 (Y-box binding protein 1)
- DPYD (dihydropyrimidine dehydrogenase)
- RASAL2 (RAS protein activator like 2)
- TCF12 (transcription factor 12)
- RPS4X (ribosomal protein S4 X-linked)
- TPM3 (tropomyosin 3)
- EGLN1 (egl-9 family hypoxia inducible factor 1)
- NIPBL (NIPBL cohesin loading factor)
- OSBPL6 (oxysterol binding protein like 6)
- ANLN (anillin, actin binding protein)
- CELF2 (CUGBP Elav-like family member 2)
- SERINC1 (serine incorporator 1)
- G2E3 (G2/M-phase specific E3 ubiquitin protein ligase)
- H3-3B (H3.3 histone B)
- TAOK1 (TAO kinase 1)
- ACSL3 (acyl-CoA synthetase long chain family member 3)
- SYNE2 (spectrin repeat containing nuclear envelope protein 2)
- CBX3 (chromobox 3)
- KIF5B (kinesin family member 5B)
- VPS26A (VPS26 retromer complex component A)
- NDC80 (NDC80 kinetochore complex component)
- UACA (uveal autoantigen with coiled-coil domains and ankyrin repeats)
- EIF3E (eukaryotic translation initiation factor 3 subunit E)
- GARS1 (glycyl-tRNA synthetase 1)
- SGO2 (shugoshin 2)
- GPC4 (glypican 4)
- COL5A2 (collagen type V alpha 2 chain)
- ZNF292 (zinc finger protein 292)
- ANXA5 (annexin A5)
- U2SURP (U2 snRNP associated SURP domain containing)
- HNRNPDL (heterogeneous nuclear ribonucleoprotein D like)
- ELF2 (E74 like ETS transcription factor 2)
- CCT5 (chaperonin containing TCP1 subunit 5)
- MRPS30 (mitochondrial ribosomal protein S30)
- AMBRA1 (autophagy and beclin 1 regulator 1)
- MTDH (metadherin)
- CDK6 (cyclin dependent kinase 6)
- MARCHF7 (membrane associated ring-CH-type finger 7)
- HNRNPC (heterogeneous nuclear ribonucleoprotein C)
- ICE1 (interactor of little elongation complex ELL subunit 1)
- ZNF608 (zinc finger protein 608)
- CITED2 (Cbp/p300 interacting transactivator with ED-rich tail 2)
- TMBIM6 (transmembrane BAX inhibitor motif containing 6)
- ARB2A (ARB2 cotranscriptional regulator A)
- DEK (DEK proto-oncogene)
- ZMYM4 (zinc finger MYM-type containing 4)
- DYNC1I2 (dynein cytoplasmic 1 intermediate chain 2)
- KLHL5 (kelch like family member 5)
- CDC42BPB (CDC42 binding protein kinase beta)
- NFIB (nuclear factor I B)
- CLTC (clathrin heavy chain)

Decreased expression (100):
- PTMA (prothymosin alpha)
- RPS16 (ribosomal protein S16)
- CTNNA2 (catenin alpha 2)
- HSPA5 (heat shock protein family A (Hsp70) member 5)
- WSB1 (WD repeat and SOCS box containing 1)
- RPL35A (ribosomal protein L35a)
- HSP90B1 (heat shock protein 90 beta family member 1)
- ISG15 (ISG15 ubiquitin like modifier)
- RPS8 (ribosomal protein S8)
- GALNTL6 (polypeptide N-acetylgalactosaminyltransferase like 6)
- COL1A2 (collagen type I alpha 2 chain)
- B2M (beta-2-microglobulin)
- GPC3 (glypican 3)
- TPT1 (tumor protein, translationally-controlled 1)
- RPL37 (ribosomal protein L37)
- MDK (midkine)
- RIGI (RNA sensor RIG-I)
- PCDH9 (protocadherin 9)
- KMT2C (lysine methyltransferase 2C)
- RPL9 (ribosomal protein L9)
- SPAG9 (sperm associated antigen 9)
- ERBB4 (erb-b2 receptor tyrosine kinase 4)
- RPL37A (ribosomal protein L37a)
- RPS24 (ribosomal protein S24)
- FNDC3A (fibronectin type III domain containing 3A)
- LUC7L3 (LUC7 like 3 pre-mRNA splicing factor)
- DSCAM (DS cell adhesion molecule)
- GNAS (GNAS complex locus)
- CDH6 (cadherin 6)
- RPL31 (ribosomal protein L31)
- RPL11 (ribosomal protein L11)
- ANKRD33B (ankyrin repeat domain 33B)
- CDH10 (cadherin 10)
- RPS6 (ribosomal protein S6)
- CAVIN1 (caveolae associated protein 1)
- BACH2 (BACH transcriptional regulator 2)
- JMJD1C (jumonji domain containing 1C)
- AKAP12 (A-kinase anchoring protein 12)
- RPS13 (ribosomal protein S13)
- LRRC4C (leucine rich repeat containing 4C)
- PGK1 (phosphoglycerate kinase 1)
- FGF13 (fibroblast growth factor 13)
- MPG (N-methylpurine DNA glycosylase)
- PLEKHA5 (pleckstrin homology domain containing A5)
- GAPDH (glyceraldehyde-3-phosphate dehydrogenase)
- GSE1 (Gse1 coiled-coil protein)
- RPL7A (ribosomal protein L7a)
- TMSB10 (thymosin beta 10)
- POLR2A (RNA polymerase II subunit A)
- H1-0 (H1.0 linker histone)
- TTC28 (tetratricopeptide repeat domain 28)
- IRF2BP2 (interferon regulatory factor 2 binding protein 2)
- TBCA (tubulin folding cofactor A)
- MRPS6 (mitochondrial ribosomal protein S6)
- SLC5A3 (solute carrier family 5 member 3)
- IGF2 (insulin like growth factor 2)
- RPL34 (ribosomal protein L34)
- RPL19 (ribosomal protein L19)
- RPS17 (ribosomal protein S17)
- EIF1 (eukaryotic translation initiation factor 1)
- RPS10 (ribosomal protein S10)
- DLG1 (discs large MAGUK scaffold protein 1)
- PHIP (PHIP subunit of CUL4-Ring ligase complex)
- PGAP1 (post-GPI attachment to proteins inositol deacylase 1)
- SIK2 (salt inducible kinase 2)
- RPS12 (ribosomal protein S12)
- ARID4B (AT-rich interaction domain 4B)
- ADNP (activity dependent neuroprotector homeobox)
- ZNF217 (zinc finger protein 217)
- APOE (apolipoprotein E)
- S100A10 (S100 calcium binding protein A10)
- BMPR1A (bone morphogenetic protein receptor type 1A)
- MAP4K4 (mitogen-activated protein kinase kinase kinase kinase 4)
- TUT4 (terminal uridylyl transferase 4)
- MAP4 (microtubule associated protein 4)
- P4HA1 (prolyl 4-hydroxylase subunit alpha 1)
- SLC38A1 (solute carrier family 38 member 1)
- IQGAP1 (IQ motif containing GTPase activating protein 1)
- PLEKHG1 (pleckstrin homology and RhoGEF domain containing G1)
- RSL1D1 (ribosomal L1 domain containing 1)
- NEBL (nebulette)
- PALLD (palladin, cytoskeletal associated protein)
- DNAJA1 (DnaJ heat shock protein family (Hsp40) member A1)
- ATF4 (activating transcription factor 4)
- CCNY (cyclin Y)
- FOXK1 (forkhead box K1)
- IFIH1 (interferon induced with helicase C domain 1)
- RPS27A (ribosomal protein S27a)
- TMEM87A (transmembrane protein 87A)
- NXN (nucleoredoxin)
- UBN2 (ubinuclein 2)
- SIPA1L3 (signal induced proliferation associated 1 like 3)
- AHNAK (AHNAK nucleoprotein)
- FST (follistatin)
- UBE2K (ubiquitin conjugating enzyme E2 K)
- SMIM44 (small integral membrane protein 44)
- BAIAP2L1 (BAR/IMD domain containing adaptor protein 2 like 1)
- RPS29 (ribosomal protein S29)
- INTS6 (integrator complex subunit 6)
- ANKRD12 (ankyrin repeat domain 12)

Gene list: Sapanisertib_NCI-H661
Sapanisertib perturbation in NCI-H661 cell line (Tahoe Therapeutics)
